Set: Cisplatin-1.17 mg/kg in Saline-Rat-Bone marrow-3d
Species: Rattus norvegicus
Database: Enrichr library DrugMatrix
Set type: genes differentially expressed in rat or human cells and tissues after a compound
Resource: https://ntp.niehs.nih.gov/drugmatrix/

Up-regulated or higher (303):
Kcnj5, Cdk11bl1, Glul, Rmnd5a, Flna, Hemgn, Pola2, Pabir1, Rap1b, Mpst, Pecr, Papss1, Nedd4, Cfl1, Chd4, Dapk1, Prc1, Ppp1r13b, Kifc1, Gapvd1, Fth1, Gypc, Ddx42, Selenop, Mvk,
Polr2f, Cndp1, Selenbp1, Gch1, Ybx3, Lamp1, Nin, Ptprj, Alad, Sec11a, Fgl2, Nptxr, Scn4a, Tmpo, Dennd5a, Cyb5a, Fech, Stmp1, Hmgb2, H1f0, Inpp5b, Acta1, Ptpn11, Shmt2, Pnp,
Ceacam1, Zranb2, Notch2, Selp, Uso1, Ifngr1, Akr1a1, Pom121, Per1, Sh2b1, Prg2, Wbp2, Esam, Clu, Hopx, Sec31a, Kel, Diaph1, Pla1a, Marchf6, Cnot9, Tfrc, Ccdc136, C17h6orf62-ps1, Mutyh,
C1qa, Banf1, Daam1, Mta2, Fhl1, Sptbn1, Pyroxd2, Sdcbp, LOC120101643, RT1-Da, Med20, Wdr13, Orai1, Tor1aip1, Maf1, Gas2l1, Katnbl1, Zfp422, Cdc45, Mdc1, Map3k12, Ypel4, Ctdsp1, Galnt2, Cox18,
Sema6d, Ubxn6, C1qc, Cavin2, Zfp36l2, Myh9, Anxa1, Rab8b, Stk10, Vcam1, Cd1d1, Mrpl52, Mrps5, Gata1, Dhrs11, Pttg1ip, Rac1, Eif4e2, Jagn1, Ggh, Inhbe, Ptdss1, Maf, Cdkn2c, Cyp1a1,
Dohh, Kdelr1, Cd48, Cdk1, Ghdc, Oser1, Ldha, Ctbp1, Lypla2, Abhd8, Arpp21, Med25, Dot1l, Dync1li2, Vdac3, Spon2, Tns1, Smad5, Lsm5, Snx3, Taldo1, Endod1, Vps51, Pdlim1, Lyl1,
Triobp, Bcap31, Lig1, P2rx1, Larp4b, Txn1, Glod5, Mfn2, Prr14, Hmox1, Rb1, Cpne3, Emb, HIST1H4B, Ibsp, Tubb5, Mgat3, Ptpn7, Cd53, Ddx6, Vim, Ptpa, Stradb, Mag, Nlgn2,
Wipf1, Irf9, Fermt3, Dnajc9, Tarbp2, Incenp, Tprg1l, Ppif, Pld2, Ttyh3, Lgals3, Pcmtd2, F5, Ppp3ca, Csrp1, Capn15, Tjap1, Faap24, Rai14, Rrp7a, Gpx3, Serbp1, St3gal5, Igfbp5, Bri3,
Dusp7, Tubb4b, Sert1, Cxcl12, Tmem147, Fez2, Lzts2, Hrg, Creg1, Chst10, Popdc2, Ywhah, Slc4a1, Klf7, Bpgm, Cs, Mybl2, Haus4, Src, Asxl1, Slc40a1, Tacr1, Rps19, Mknk1, Ndufb11,
Lat, Resf1, Npy, Degs1, Ca2, Cdh1, Nup210, Mmp2, Ankib1, Minpp1, Hipk1, Scamp2, Kcna2, Tln1, Fcgrt, Clcn1, Npc2, Pkd2, C1qb, Gp5, Tuba1b, Ddx27, Aif1, Bcas2, Ucp2,
Rasa3, Srrm2, Lgals3bp, Ppp1r9b, Nedd4l, Khk, Ttn, Alas2, Guk1, Xdh, Urod, Adora3, Cfap20, Hk1, Gclc, Ralbp1, Bin1, Asic3, Pklr, Hsbp1, Alox15, Ppp4r3a, Gda, Pcyt1a, Cdc42ep3,
Tpm4, Cbln2, Septin5, Gstp1, Tpm2, Ankmy2, Mrps11, Dnase1l3, Snx5, Tagln2, Tyrobp, Ccl6, Rbpms2, Ctla2a, Myo9b, Nfe2l2, Tnc, Baat, Abcb10, Fcna, Lage3, Rnasel, Med1, Emc3, Smox,
Tcp1, Hmga2, Atp2b1

Down-regulated or lower (297):
Acadl, Acp5, Acta2, Acyp1, Adprs, Anapc5, Ap1s2, Ap2m1, Apoo, Arf5, Arhgap11a, Arhgap45, Arhgdib, Arhgef12, Arl5c, Arpc1b, Asb8, Atp5f1a, Atp5f1c, Atp5f1d, Atp5mc1, Atp5mc2, Atp5mf, Babam2, Bloc1s2,
Blzf1, Bnip3l, Btg2, Bzw1, C19h19orf53, Calm2, Cand1, Canx, Capg, Cavin3, Ccdc59, Ccni, Cd37, Cd63, Cdc42, Cdc50a, Cdip1, Cdkn3, Cdr2, Cdv3l1, Cenpt, Chchd3, Chordc1, Chtopl1, Cib1,
Clec4a3, Clk3, Clk4, Clta, Cmpk1, Cnn2, Cnot8, Cnp, Col10a1, Col9a2, Commd8, Copb2, Cope, Cops6, Cox7a2l, Cox7b, Coxfa4l3, Cstb, Ctse, Ctsz, Cxhxorf38, Cxxc5, Ddx39a, Dennd4b, Dhrs1,
Dnaja2, Dnpep, Dusp11, Dusp2, Dynll1, Ebf1, Eef1b2, Eef1g, Eif2s1, Eif2s2, Eif3g, Eif3h, Eif4a1, Erp29, Etf1, Etfb, Etnk1, Eva1b, Ewsr1, Ezr, Faap20, Fam111a, Fam120a, Fam89b, Fam98a,
Fbl, Fcnb, Gbe1, Gmfg, Grk2, H2az2, Hck, Hmbs, Hmgb1, Hmgn1, Hnrnpf, Hnrnpm, Hp, Hprt1, Hspa8, Hspe1, Hypk, Ier2, Ifit1, Ifrd1, Ikzf5, Isca1, Itpa, Jak3, Jchain,
Kat2b, Laptm5, Lcn2, Lcp1, Limd2, LOC366772, LOC682398, LOC685548, Lrg1, Lsp1, Luc7l2, Lyar, Lyz2, Macroh2a1, Mdh2, Memo1, Mgst1, Mmp9, Mpp1, Mrpl17, Mrpl28, Mrps23, Msrb1, Mvd, Nap1l1,
Nap1l4, Ndufa3, Ndufa5, Ndufb10, Ndufb7, Ndufv2, Cbfb, Nit1, Nkg7, Nme1, Nme2, Nop14, Nop53, Npm1, Nsa2, Nsun2, Nudc, Nup188, Ola1, Ostf1, Papolb, Pdia3, Pfdn5, Pgap6, Pglyrp1,
Pik3cd, Pitpnb, Pkib, Plac8, Plbd1, Plcl2, Pnrc2, Polr2g, Prdx1, Prdx2, Prelid1, Prf1, Prkd3, Prpf38b, Prph, Psma1, Psma2, Psma4, Psma5, Psma6, Psmb3, Psmb4, Psmb7, Psmb9, Psmc1,
Psmc2, Psmd13, Psme4, Ptp4a3, Ptpn18, Pts, Pum3, Rab27a, Rack1, Raly, Ran, Rassf5, Rbbp7, Rbm17, Rbm39, RBMXRT, RGD1561181, RGD1565157, Rgs2, Rhog, Rnaset2, Rnpep, Rnps1, Rpl10, Rpl10a,
Rpl12, Rpl13a, Rpl21, Rpl23, Rpl29, Rpl32, Rpl35a, Rpl39, Rpl6, Rps10, Rps11, Rps15, Rps17, Rps20, Rps3a, Rps5, Rps6, Rps7-ps20, Rps8, Rpsa, Rsad2, Rsl1d1, Rsrc2, S100a4, Sap18,
Sbk1, Sdhb, Selenow, Septin9, Sf3b2, Sfpq, Snrpb, Sod1, Son, Sparc, Srgn, Srp72, Ssb, Stk38, Stmn1, Sub1, Tacc3, Tardbp, Tbca, Timm13, Tlnrd1, Tmcc2, Tmed9, Tmem14c, Tmem263,
Tpt1, Trim28, Trir, Uba2, Ube2b, Ubqln1, Unc93b1, Uqcrc2, Uqcrh, Use1, Usp3, Vapb, Vsir, Xpo7, Ybx1, Ypel3, Ythdf1, Zfand6, Zfp36l1, Zfp787, Zfx, Zup1
